Silenced gene: STX12
Species: Homo sapiens
Database: CM4AI KOLF21J CRISPRi Gene Perturbation Atlas, Harmonizome

Up-regulated genes (256):
ABCC11 ACKR2 ACOX2 ACSS1 ACTG2 ADAM17 ADAMTS18 AKAP10 AKR7A3 ALOXE3 APBB1IP APRT ARHGAP21 ARHGAP9 ARMC5 ART1 ASCC1 B3GNT8 B4GAT1 BAHCC1 BCL2L15 BIN2 BIRC3 C10orf67 C11orf86
C1QL2 C1R C8orf48 CACNA2D4 CATIP CCDC13 CCL2 CCNA1 CCR8 CCT6A CD177 CD200R1 CD22 CD33 CD5 CD69 CDH5 CDHR5 CELF6 CFAP184 CHIT1 CHRD CHRNB4 CIITA COG3
CRYGB CTAGE4 CTSS CTSW CUBN CXCL16 CXorf58 CXorf65 DAPL1 DCLK2 DNAAF1 DRC3 DYDC1 DYNAP EBF3 EGFL8 EGFLAM ELL3 ENKUR EPPIN ERAS ERMN EVPL EXOC1 F2R
FAM133A FAM216B FBXO39 FCGR2A FITM2 FZD1 GABRB1 GCSAM GDF5 GINS4 GIPC3 GJB4 GJD4 GMCL1 GOLGA6B GOLGA6L7 GPRASP3 GPT GREM1 GRIN1 GRK7 GRM6 GRXCR2 GYPB HCRTR2
HGD HNRNPF HRH4 HTR3E HUS1B ICAM2 IDI2 IL18R1 INPP4A ISYNA1 ITGAM ITGBL1 JADE1 JHY JSRP1 KCNA7 KCNG2 KCNT1 KIAA1755 KLHL35 KLK7 KLRG2 KRT222 LAIR1 LAMC3
LASP1NB LAT LCN12 LGALS14 LGALS4 LINC02798 LIPJ LIPT2 LOC124900192 LOC124903372 LOX LRRC61 LRRC66 LSM7 LYL1 MAGED2 MC5R MFSD6L MLN MMADHC MMP19 MOS MS4A13 MUC5B MYL5
NACA2 NALF2 NCS1 NEK2 NFE2L3 NLRP14 NPHS2 NPIPA5 NPIPA8 NTPCR NTSR2 OCM OLR1 OR10G4 OR5AU1 PCDHB10 PCDHGB3 PDZD9 PNLIPRP2 POLR2D PON3 PORCN POSTN PPP1R27 PSPN
PTGS1 PTPRH PYDC1 RAB5A RAG2 RANBP3L RBM22 RNF26 RPL41 RSPH4A RSPH6A RSPO3 RSRP1 RTP3 RUMY1 S100A1 S100G SAA1 SEC31A SELE SELENOM SEMA3G SERF1A SERF2 SHOX2
SLA2 SLC22A25 SLC27A5 SLC28A2 SLC2A2 SLC5A1 SLC5A7 SLC6A12 SLC9C2 SLCO2B1 SLX1A SNX4 SPATA31G1 SPDYE6 SPOCK1 SSTR3 STYXL2 SUN3 SUN5 SYCE3 SYCP3 SYS1 TDRD10 TERF2 TEX12
TEX46 TFAP2A TICAM1 TLR5 TM4SF20 TMA7B TMEM200C TMEM229A TMEM229B TMEM235 TMEM271 TMEM275 TMEM59 TMPRSS11D TNFAIP3 TP53I3 TSEN34 UAP1L1 UBE3C UBQLNL USP54 VIT VMAC WDR93 WIPI1
WNK4 ZNF230 ZNF441 ZNF718 ZNF778 ZPLD1
